BRD-K31542390_-666_A375_6.0_h_10.0_um
Homo sapiens, Harmonizome dataset LINCS L1000 CMAP Signatures of Differentially Expressed Genes for Small Molecules

Set type: small molecule perturbation
Association: gene-small molecule associations by differential expression of gene following small molecule perturbation
Measurement: gene expression by L1000 assay

Increased expression (25):
IRF9, S100A9, RGS2, TMOD1, MAN1A1, 1060P11.3, BLVRB, TPD52L1, REG1A, ALOX5, PDLIM3, GDF15, DHRS2, IGFBP2, AEBP1, S100A8, CDKN1A, ALDOC, FDXR, AKAP12, CCNE2, AMDHD2, RHOB, RAMP1, S100A7

Decreased expression (30):
- MARCKS (myristoylated alanine rich protein kinase C substrate)
- BAD (BCL2 associated agonist of cell death)
- KIF14 (kinesin family member 14)
- IGFBP7 (insulin like growth factor binding protein 7)
- SELENOP (selenoprotein P)
- TCIM (transcriptional and immune response regulator)
- TNS3 (tensin 3)
- PRKAR1A (protein kinase cAMP-dependent type I regulatory subunit alpha)
- MGLL (monoglyceride lipase)
- SLC16A3 (solute carrier family 16 member 3)
- CXCL14 (C-X-C motif chemokine ligand 14)
- TGFBR2 (transforming growth factor beta receptor 2)
- NFIB (nuclear factor I B)
- DNAJB1 (DnaJ heat shock protein family (Hsp40) member B1)
- DNAJA1 (DnaJ heat shock protein family (Hsp40) member A1)
- HSPA1A (heat shock protein family A (Hsp70) member 1A)
- AURKA (aurora kinase A)
- TNC (tenascin C)
- IGF1R (insulin like growth factor 1 receptor)
- SCGB1A1 (secretoglobin family 1A member 1)
- CKS2 (CDC28 protein kinase regulatory subunit 2)
- SGCE (sarcoglycan epsilon)
- DNAJB6 (DnaJ heat shock protein family (Hsp40) member B6)
- HSPA6 (heat shock protein family A (Hsp70) member 6)
- SIK1 (salt inducible kinase 1)
- PLK1 (polo like kinase 1)
- NEDD4L (NEDD4 like E3 ubiquitin protein ligase)
- ATF1 (activating transcription factor 1)
- SOSTDC1 (sclerostin domain containing 1)
- PSRC1 (proline and serine rich coiled-coil 1)
